# Isoprenaline

Organism: Homo sapiens
Source: Enrichr library LINCS L1000 Chem Pert Consensus Sigs
Set type: genes differentially expressed after treatment with a drug or compound
Resource: https://maayanlab.cloud/sigcom-lincs/#/Download

Up-regulated or higher (245):
ABCA5, ABCG1, ACAD8, ACTA2, ADGRF5, ADGRG2, AFF1, AGR2, AKR1B10, AKR7A2, ALDH1A1, ALDH1A2, ALG8, ALOX5AP, ANO1, APMAP, APOC1, APOD, AR, ARHGAP25, ARHGDIB, ARID1A, ASPN, ASS1, ATP2C2,
ATP5MC2, ATP5MF, ATP5MG, ATP8A1, ATP8B4, AZU1, BASP1, BEX1, BEX3, BHLHE41, BPI, CANT1, CCL5, CDC20, CDS1, CEACAM1, CEACAM8, CEP57, CHN2, CLDN10, CLDN3, CLDN4, CLEC11A, CLMN, CLTA,
CNDP2, CORO1A, CPM, CPSF1, CPT1A, CPVL, CRIP1, CS, CST7, CTSG, CTSO, CTSW, CYC1, CYFIP2, DACH1, DAPK1, DEFA4, DFFB, DGAT1, DNAJC12, ECHDC2, EDN3, EEF1D, EFNB2, EGR1,
EGR2, EGR3, ELANE, EMX2, EPCAM, EPHX1, ERBB2, ERLIN1, ERMP1, ESR1, EXPH5, FAAH, FADS2, FAR2, FIS1, FOXO4, GALNT6, GCNT1, GCNT3, GLB1L2, GNAS, GOLGA8A, GOLM1, GPRASP1, GPX7,
GREB1, GREM1, HAL, HEPH, HGD, HOPX, HOXC10, HOXC6, HPGD, HSD17B11, HSPA1A, HTR2B, ICA1, IDH3B, IFT122, IGFBP2, IL2RG, INHBA, IQGAP2, ISLR, KAT6B, KBTBD11, KLHDC2, KMT2A, LAMP5,
LCN2, LRBA, LTF, MAGED1, MAOB, MATN2, MBP, MCM7, MEIS1, MEPCE, METRN, MFHAS1, MFNG, MICAL2, MMP11, MMP9, MRFAP1L1, MRPL48, MS4A3, MSX1, MTUS1, MUC16, MUC5B, MYB, MYO1D,
MYO6, NCK2, NDUFA3, NDUFB8, NET1, NFATC3, NKG7, NR2F6, NYNRIN, OLFM4, OLFML2B, ORC5, PAK1, PAN2, PCNA, PDZD8, PEG3, PGR, PIP5K1B, PLA2G7, PLAU, PNKP, PNMA8A, PPP1R9A, PRAME,
PRDX2, PRG2, PRIM1, PRKACB, PRKCQ, PROM1, PRSS8, PRTN3, PUF60, QPRT, RAB25, RAMP1, RASGRP1, RGS10, RNASE2, RNASE3, RNF144A, RPL36, RPS4Y1, S100P, SALL2, SEC16A, SEL1L3, SEMA4C, SEMA4D,
SERPINB6, SFRP4, SIDT2, SLC11A2, SLC35F2, SLC37A4, SLC39A4, SLC44A4, SLC46A3, SLC47A1, SORL1, SPINK2, SPON2, SREBF1, ST14, STAT4, STEAP1, SYNE1, SYT1, TARP, TBL1X, TENT5C, TESC, TFF3, THY1,
TIMM9, TMEM131, TMEM176A, TMEM176B, TMX4, TRAPPC4, TRPM4, TRRAP, TSKU, TSPAN5, TSPAN8, TST, UBR4, WDTC1, WT1, XK, ZDHHC6, ZNF516, ZNF592, ZSWIM8

Down-regulated or lower (247):
CAV2, PLA2G2A, KRT6B, SPRR2B, HYAL1, ADH1B, NNT, TNFRSF11B, TNNC1, NAV2, RIN2, LPL, DSG3, TM4SF1, FABP5, TOMM20, GBE1, MMP1, GSTM3, FADS3, NTRK2, GGH, CNPY3, AP1S2, AZGP1,
AMOTL2, GSDME, RBM8A, SAMD4A, HSPB8, TAGLN2, SGK1, KCTD12, SLC6A8, KRT6A, CALML3, FTH1, UST, PKP1, MET, L1CAM, MAGEA6, OSBPL11, GADD45B, HEY1, HMGN3, GNG12, S100A2, RHOBTB3, PALMD,
SLC38A2, KRT81, EFEMP1, KRT16, TLR4, LEPROT, DNAJA3, G0S2, LAMB3, CNN3, SERPINB5, IRF8, ST6GALNAC2, THBD, S100A7, AIM2, CRYAB, APOB, LY6D, KLF5, SYBU, E2F2, MTCL1, MYOF, APOL1,
CYP1A1, CXCL13, APOA2, NUPR1, FZD6, RTN4, MME, FOLR1, EXT1, CASK, KRT17, AHNAK2, SEMA3G, IFI16, CHRDL1, FABP4, SELL, ABLIM3, MAFB, PITX1, DUSP6, PEA15, KRT23, DUOX1, RND3,
CORO1C, ZFP36L1, KLF4, DSC3, PBX3, MYH10, FOXD1, CXCL9, MMP3, RRAS2, JCHAIN, WEE1, CHST2, PPL, CRTAC1, S100A10, SERPINE2, GPX3, CBFB, SYNGR3, HLF, COBLL1, DKK3, CD9, APOBEC3A,
CAV1, VSNL1, ZEB1, IGSF3, DPYD, KRT13, P3H2, ACKR3, LUM, ANXA4, ADM, GADD45A, PAK2, IFRD2, ACLY, EPHB2, NRN1, TP63, EIF2S3, TTN, SCGB2A2, CCNL1, GPC3, ADIPOQ, SPRY2,
LGMN, IL1RN, COL7A1, GBP2, SNX10, MAGEA3, BMP2, DMD, ITGBL1, AK4, SNCA, CRIM1, LAMC1, CDC42SE1, PTHLH, HMGCS1, IGFBP6, LPP, GRB7, IPO7, OGFRL1, COLEC12, TF, CD36, ROBO1,
DENND5A, RBM34, GNG11, CTSZ, RBP4, ELL2, ID1, TFAP2A, GBP1, TFPI, ANXA1, PLS3, SEMA3C, ITGA6, BCL6, TBC1D9, EPHA3, ACTC1, PIP, DUSP1, SPRR1A, PLIN1, EIF5A, LIMCH1, TIMP3,
AQP1, TRIM29, CAPN1, MCTP1, ALDH1A3, KANK1, FOXF2, IFITM3, APOA1, WWTR1, SLC16A1, FN1, CD59, FERMT2, SPRR1B, STC2, AHR, NR3C1, SOD2, LOX, ALCAM, NTS, SCPEP1, SERPINB2, NRIP3,
KRT15, PLBD1, SOX10, CTNNB1, ASPH, POSTN, CDV3, NCK1, EIF5, FGF2, KRT5, SERPINF1, ID3, SOX9, COTL1, KRT14, FHL1, FAM13A, MT1HL1, DDX3X, SLCO1B3, CDC42
